Organism: Homo sapiens
Source: CM4AI KOLF21J CRISPRi Gene Perturbation Atlas, Harmonizome

Up-regulated genes (283):
PRDM12, CXCL13, PSORS1C2, PF4, UGT1A8, TSPAN33, RPL3, RSPH10B, TGFB1I1, LSMEM2, TMEM232, NPY5R, RAB25, ACSL1, ARMC5, DDX53, MAB21L1, H2AC1, SLITRK3, ERFE, SUMO4, MT1M, TEX101, CRISPLD1, PTGDS,
LCN10, IBSP, ONECUT2, GOLGA6L10, ICAM5, SGSH, SCIMP, TMT1B, ZFTRAF1, FAIM2, S100A1, ZNF575, NOTCH2NLR, FNDC1, SNPH, SCN2B, SIGLEC7, FIBP, BTRC, RPL15, GTF2H2C, DCUN1D2, ACADL, VPS39, CYP26A1,
SERF1A, CRIPTO3, EPHA5, CCDC92, HGF, H4C2, PRAM1, SGCZ, SLC26A3, AQP5, MC1R, C9orf153, TAPBPL, NCDN, BTBD18, CHRM4, MROH2B, RAB3C, OR52K1, CDC34, BBLN, UBE2D3, FAM13C, DOK3, TRPC6,
FSTL3, LTF, H2AC14, CNBD2, IFI27, TMPRSS4, CALHM1, ALPK2, PUDP, CLIC5, CA4, TMPRSS5, CTDSPL2, MFSD6L, C22orf23, SPEF1, SEPTIN12, FAM43A, NAA80, SCN4B, OLFM3, CD96, MMP20, DPPA3, BORCS6,
LIPH, MYORG, IL21R, ITPKA, ATP10B, CPXM1, SHC2, DRD3, KIF4B, MYH15, S100B, C2orf72, ST8SIA4, HSBP1L1, OR10AG1, TEX48, LRRIQ1, MSI1, LRRC74B, MRAP, EEF1D, PRR12, RUNDC3A, GABRG1, ZNF165,
MGARP, ERP29, SLC35F6, ZNF287, TRADD, NOXO1, LMO1, ATP2B3, SLC6A3, NFKBID, CARMIL3, FGF21, ZSCAN22, MCOLN3, CASKIN1, HESX1, NCKAP1, AGER, OR2A42, ERAP2, OPRL1, TCAP, POPDC2, CST7, USP44,
DCP1A, NXPH3, APOLD1, HEY1, TIMD4, C1QTNF3, PCP4L1, ERICH5, ZNF641, VCPIP1, ZNF365, OTOA, VSTM1, C11orf86, C1orf202, MAPT, FZD9, MARS1, BAIAP3, SHISAL2A, NDST4, C1QTNF7, QRSL1, NSG2, GRIN2C,
SLC12A5, SAXO5, KIF14, ITLN2, KIF19, FABP12, RLN1, NOTO, RASGRP3, BMP5, MYO1A, C3orf49, PUM3, PCDH20, NRGN, CDH26, GADD45G, TNFAIP6, S1PR5, CNTNAP3, CSTL1, IL22RA1, CRHR2, BNC1, BCAN,
HPSE, GATM, ELF3, PRICKLE3, GJC2, CAMK2B, SRP9, CALHM2, CFAP119, MUC6, IL18BP, DAP, FOXN4, ACSF2, PAX6, SHISA3, F11R, CXCL14, PTPRO, C7orf57, G0S2, DAND5, ZNF511, LSM11, VILL,
EVI2B, CD209, RHBG, GRSF1, CD86, TBC1D28, COL19A1, SLC14A1, SPMIP5, OSCP1, AK9, KCNF1, INSRR, KCP, ADAM33, TNN, IFT70A, SPDYE2B, ZBTB12, SYCP2, CEP43, JMJD6, ELOVL3, CBX4, NSD2,
XKR3, HTR3E, NTN5, ANO3, GCM1, HMGA1, ANKFN1, BANK1, C7orf25, NPNT, ROBO4, JCAD, TUBB3, FRMD7, OR14A16, IL32, FCGR2A, SLC6A1, C6orf52, ZNF221, FER1L6, SEMA3C, LGALS4, RPS3, RAD51AP2,
ENOX2, PLB1, FRRS1L, ARHGAP20, LOC124904542, DKC1, ZDHHC11B, VIM

Silenced gene: ATP5PD
